Gene list: BRD-K69328504_L-690,488_PC3_6.0_h_10.0_um
Species: Homo sapiens
Database: Harmonizome dataset LINCS L1000 CMAP Signatures of Differentially Expressed Genes for Small Molecules
Set type: small molecule perturbation
Association: gene-small molecule associations by differential expression of gene following small molecule perturbation
Measurement: gene expression by L1000 assay

Increased expression (47):
1060P11.3, ACTA1, ADM, ALDH1A2, BNIP3, CA2, CCND2, CCR2, CD164, CEACAM1, CKM, CLIC5, CNN3, COL4A5, CRYAB, DAPK1, DDIT4, DUSP1, FGF13, GATA3, GLRX, GSTA1, HACD1, HBE1, HILPDA,
KLHL41, LAMP5, ME2, MYOT, NEB, NXN, OPN3, P4HA1, PLAGL1, PRKCB, RRAD, RRAGD, S100P, SFRP1, SVIL, TGFBR3, TNFSF10, TNNI2, TRAF3IP3, TSPAN13, TTN, VCAN

Decreased expression (25):
- BIK (BCL2 interacting killer)
- CCL4 (C-C motif chemokine ligand 4)
- CCND1 (cyclin D1)
- CCNF (cyclin F)
- CD9 (CD9 molecule)
- CDCA4 (cell division cycle associated 4)
- CDKN1B (cyclin dependent kinase inhibitor 1B)
- CSRP1 (cysteine and glycine rich protein 1)
- EREG (epiregulin)
- ESR1 (estrogen receptor 1)
- FERMT1 (FERM domain containing kindlin 1)
- FOSB (FosB proto-oncogene, AP-1 transcription factor subunit)
- HNMT (histamine N-methyltransferase)
- IL1B (interleukin 1 beta)
- IL1R1 (interleukin 1 receptor type 1)
- KYNU (kynureninase)
- MARCKSL1 (MARCKS like 1)
- MT1X (metallothionein 1X)
- NAV2 (neuron navigator 2)
- PLK1 (polo like kinase 1)
- SEMA4C (semaphorin 4C)
- SFPQ (splicing factor proline and glutamine rich)
- SYT1 (synaptotagmin 1)
- TM9SF3 (transmembrane 9 superfamily member 3)
- TXNDC9 (thioredoxin domain containing 9)
